Organism: Homo sapiens
Source: Harmonizome dataset CM4AI KOLF21J CRISPRi Gene Perturbation Atlas
Set type: gene perturbation
Association: gene-gene perturbation associations by differential expression of gene A following perturbation of gene B
Measurement: gene expression by RNA-seq

Increased expression (237):
GLYCTK, ROBO4, SIGLECL1, LIPH, IGFL3, BTN1A1, IL22RA1, ZNF467, SH2D6, GJB1, MS4A4A, HTR6, GOT1L1, TNFRSF19, MAGEB1, ACTL8, CPNE6, PDILT, GJA3, HMGCLL1, UPK3A, SELPLG, C6orf58, TYRP1, MAGED4,
S100A1, FOXJ1, C1GALT1C1L, TBATA, BHMT2, MYO1A, CPLX3, SPACA3, KCNE1, SLC28A2, NOTUM, PRL, LILRB5, ADH1C, NEU4, GPR26, C11orf87, ADAMTSL5, PI16, ABCG5, ABCA4, LOC124900192, GUCY1A1, ANGPTL8, IRAG2,
ERVW-1, SULT1B1, DDC, AANAT, CAPN9, SCEL, TMEM270, GARIN5B, H2BW2, SCPPPQ1, CIMIP2A, SPATA31H1, WASH8P, CIMAP1B, TMA7B, OR52P1, SMIM31, CPHXL, GPR35, MYH8, PIWIL1, FAM186A, ZNF257, TBX3, MIA,
TACSTD2, DNASE2B, C10orf67, CATSPER3, TCF23, TIMD4, GDF6, MYH1, RD3, PROX2, NEURL3, ASB4, OR51M1, TBX10, F5, ZNF683, MEOX1, DEFB107B, PMP2, CMTM5, TREH, PDCD1, PRDM9, DMTN, ZNF596,
NUTM2A, CFAP47, SAMD5, TBX2, CARNS1, POTEF, SLCO2B1, VCAM1, LRRC32, ZNF366, PCDHGB1, HHATL, ARR3, CERKL, CPSF4L, HMGCS2, SLC6A13, ALDH3B2, TEX19, MRGPRE, KISS1, LRRC43, FNDC5, PPP1R14C, GAL3ST2,
CAPZA3, CTXN2, OCM, GLT6D1, CHST5, CFAP126, ORM2, EFCAB12, SERPINB7, PASD1, CLEC2B, ADCY4, MAB21L3, GPRC6A, C1orf185, TTC29, CYP4B1, KRTAP4-7, SMPD1, GCNT3, DMRTB1, IL31, SCNN1B, TRPM1, OR14J1,
AQP1, ADRA1B, OR56B1, TMEM215, PRSS54, RGS8, HMGB4, B4GALNT1, TRPM5, DUSP2, GADL1, TAFA1, SOD1, NFKBIB, VAX2, BNC1, CKM, BTBD19, MUC1, CYP2J2, B3GNT3, TNN, HLCS, GFI1B, MRPS5,
STRIP2, IDH3B, KCNC4, APAF1, CAVIN1, TMEM150C, TMEM236, DCAF17, SART1, SNRPD3, FASTKD1, PML, WDR83OS, RUNDC3B, TPRG1, TUBA4A, GPX7, NMUR2, CFAP107, VCX3B, TCEAL8, OR9H1, ANKRD9, PTPRU, ASB14,
STK31, RAG1, MROH8, TUBB1, TACC2, CFAP90, ENPP4, SERPINF2, OR52A5, FUT3, FOLR1, CORO7, C11orf52, RHOB, TJP2, SNRNP27, SF3B3, MAN1A2, CCBE1, COL27A1, IFT52, TFAM, RPLP2, TTC8, CCDC15,
TLE2, SVEP1, PRDX6, POLR2L, LMAN2L, JAM2, DVL1, ZNF600, HERC2, ABCG4, CCNE1, KCND2

Decreased expression (96):
SEZ6L, GOLGA6A, SERPINE1, EFCAB3, C9orf43, OPRL1, IGSF22, PRR4, C19orf67, LRRC3B, LY6G5C, C10orf90, PADI3, FCGR2A, LCN12, ADGRG1, ERAP2, ETV2, SPRR2F, TRIM17, CD248, MZB1, WNT4, LTBP2, MEIS1,
TFPI, CFAP61, SPATA9, DPF3, SCARA5, KLHL35, LURAP1L, ZNF70, GJA4, ASGR2, TAS2R5, PPP1R3D, TEKT3, ACMSD, SHFL, MYO15A, SNX22, NUDCD1, SPRY3, DYM, ARHGEF33, SPOCK2, GET4, CREG2, TMEM272,
PCDHA11, TOX, CLCN6, CIDEB, OSGEPL1, COX17, TRPC1, N4BP1, OR2A14, CD40, CCL26, LARP4B, CCDC88A, GABRB2, EGFR, ZNF10, FANCD2OS, CDRT4, POFUT3, NT5C, PHF2, PEBP4, TMPRSS11E, KRTCAP2, DPPA2,
SMAD5, KIF3B, BTBD17, FICD, AOC3, NFATC1, SPIN3, ST6GALNAC5, RNF180, COPA, VDAC3, SF1, DYNC1I2, SEMA4D, ACTR3, NDUFA7, PHF20, RBM45, NEGR1, E2F2, CBY3

Gene list: SPR
sepiapterin reductase (7,8-dihydrobiopterin:NADP+ oxidoreductase). This gene encodes an aldo-keto reductase that catalyzes the NADPH-dependent reduction of pteridine derivatives and is important in the biosynthesis of tetrahydrobiopterin (BH4). Mutations in this gene result in DOPA-responsive dystonia due to sepiaterin reductase deficiency. A pseudogene has been identified on chromosome 1. [provided by RefSeq, Jul 2008] (NCBI Entrez Gene Database, 6697)
